Eugenol
Homo sapiens, Enrichr library LINCS L1000 Chem Pert Consensus Sigs

Set type: genes differentially expressed after treatment with a drug or compound
Resource: https://maayanlab.cloud/sigcom-lincs/#/Download

Up-regulated or higher (249):
ABCB6, ABCC4, ABCD3, ACOT9, ADCY1, ADGRE5, ADI1, ALDH18A1, ALDH7A1, ANGPT1, ANOS1, ARB2A, ARHGEF12, ARNT2, ASPH, ASPN, ATIC, B3GALNT1, BMP4, BST2, BTG3, C2CD5, CA2, CA4, CADM1,
CCL8, CCN3, CCNB1, CCND1, CCNF, CCT7, CD200, CD40, CDK1, CDKN3, CENPM, CHAC1, CHD1L, CHGB, CHI3L1, CHMP6, CLGN, CNPY2, COG7, COL6A1, COMP, CPE, CXADR, CXCL10, CXCL11,
CXCL13, CXCL9, CYB5A, CYP4B1, DHFR, DLC1, DMAC2L, DNAJA3, DNAJC9, DPM3, DTL, DUSP2, DUT, E2F2, ECM2, EGR3, ENO1, EPHA3, EPHA4, EPHB6, FANCI, FBLN1, FEN1, FGFR2, FGL2,
FIS1, FKBP4, FOLR1, FZD5, GGH, GINS1, GINS2, GJA1, GNA11, GNAS, GNG11, GOLGA8A, GPX7, GRIA2, GSTT1, HILPDA, HLTF, HMGB3, HNRNPH3, HOXA10, HOXB2, HPGD, HSD17B2, HSPA8, IDH3A,
IDO1, IFI44L, IFIT1, IMP3, IMPA2, INHBB, IRS2, ISG15, ISYNA1, KCNE4, KLF9, LGALS3BP, LGR4, LMNB1, LRRC15, MAD2L1, MAGI2, MAP7, MBTPS1, MCM2, MCM3, MCM4, MCM5, MEIS1, MELK,
MEST, MINPP1, MOK, MPPED2, MRPS16, MRPS2, MRTO4, MS4A12, MSH2, MSH6, NCAPD3, NDRG3, NDUFAB1, NDUFB2, NDUFB6, NEFH, NETO2, NFKB2, NR4A2, NUDT1, NUSAP1, OAS1, OAS3, OIP5, OLFM1,
OLFML3, PAFAH1B1, PCDH17, PCLAF, PCNA, PCOLCE2, PFKL, PGAM1, PHKA2, PIEZO2, PKM, PLCXD1, PLOD2, PLPP1, PNMA1, POLA1, PON2, PON3, POSTN, PPA1, PRC1, PRDX2, PRDX4, PRIM1, PRKD3,
PSIP1, PTGER3, PTN, PTTG1, PURA, PXMP2, RACGAP1, RANBP1, RCN2, RGCC, RHOBTB3, ROCK2, RPA3, RPN2, RRM2, RSAD2, S100A4, SAMM50, SCG2, SCGB2A1, SDF4, SERPINI1, SEZ6L2, SKP2, SLC16A1,
SLC1A3, SLC26A2, SLC26A3, SLC30A1, SLC39A14, SLC4A4, SLCO4A1, SMAD1, SOX11, SPARCL1, SPRED2, SPRY1, SPRY4, SPTSSA, SSR4, SST, SUPV3L1, TENM3, TENT4A, TENT5A, TFDP1, TFR2, TFRC, TIMM8B, TIMP3,
TM2D3, TMEM164, TMEM50B, TMPO, TMSB15A, TOP2A, TRAPPC4, TRIB2, TSC22D1, TXNL4A, TYMS, UBE2C, UBL3, UNG, UQCRC1, UXS1, VBP1, VCAM1, WEE1, WT1, ZBED1, ZEB1, ZG16, ZWINT

Down-regulated or lower (249):
MSMB, KRT5, CD74, CHD7, TXNIP, RNASE1, NDRG1, MICALL1, ADRB2, SERPINB2, KCTD12, PPBP, MLXIP, ALDH9A1, GPRC5B, CALM3, PLIN3, ACTA1, SLC12A2, GRB14, SCGB1A1, C3AR1, NCF2, CERS6, IGFBP2,
SPON2, CYP1A1, TMEM123, MAP4K4, TMPRSS11D, NFATC4, ATP11B, HS3ST1, CD8A, CREB3L2, BLVRB, PELI1, ALDH1A1, PLAAT3, GYPC, CXCL3, MYL1, CCL20, PTPRE, SERPINA5, CSF1R, LTF, WIPI1, FGFBP1, CCR1,
PTHLH, TTN, SVIL, ZYX, FMO4, CRYAB, PLA2G7, ELF3, SORBS2, S100A9, CENPE, VNN1, TCN1, BMP6, PHLDA1, CYP2C18, REG1A, MMP7, PBXIP1, IL6ST, LYVE1, WASHC4, LYZ, EEF1D, BPHL,
STAB1, MCOLN1, RAB11FIP1, SRGN, OLFM4, SPRR2B, DUOX2, RPS4Y1, MVP, BCHE, FBP1, CIAO3, OSBPL10, MYO6, SNCA, PRKCH, CARMIL1, GASK1B, PLCB1, CSTA, GABRP, AQP9, SHC1, CDC20, SEL1L3,
SHTN1, AGTPBP1, CX3CR1, KRT14, CLMN, KLK10, FPGS, BPIFA1, PUF60, NKG7, FAM171A1, ALDOB, HIP1R, ARHGDIB, GIMAP5, FN1, BCL3, CHST15, NPC2, F3, GSTA1, ALDH1A3, PPP1R13B, CLDN4, DHRS9,
IRF6, IL32, MMP1, CEACAM5, RARRES1, TBC1D9, LGALS4, KLK13, RRBP1, CCR5, PDZK1IP1, GRINA, UPK1B, SOX10, CTSS, TUBB2A, AKR1C3, KCNJ15, CDKN1A, LST1, LYN, KRT15, VNN2, PLBD1, DAB2,
LIPG, RASAL1, ABCC5, FBN2, CYP27A1, CASP10, RGS4, XPNPEP1, RNF167, KLHL24, TACSTD2, RAB8B, OPHN1, BLNK, SQSTM1, CLDN3, THBS1, MIA, TNFAIP3, ISLR, KLRK1, DACH1, S100A12, NYNRIN, ZHX2,
ATP6V0E1, EYA1, SERPINB5, CYP1B1, MINK1, S100A8, ECM1, ACTG2, LCN2, S100A11, MAL, FBLN5, KRT6B, FRMD4B, KIAA0753, HLA-DRA, TFF1, SFRP1, SYNM, FXR1, SPRR1B, ABLIM1, TLR4, CXCL6, SPRR3,
SMPX, ELK3, RAB40B, BIN1, JUN, GZMH, KRT17, BBX, EPN2, IL1RN, CFI, KLF6, NHERF1, IER3, BTG2, CXCL1, EIF5A, KLRB1, PFKFB3, TIMM22, CXCL2, DLK1, BCR, STK10, TGFA,
FMO1, CTSC, KRT6A, SPRR1A, GATA6, SNX11, KLK11, FOLR2, APOD, IFI16, KLHL41, DSG3, KLK12, ZNF91, ANPEP, CXCL8, ZNF185, LAPTM5, CRNN, JUND, HCLS1, VCAN, SRC, WLS
